CRCGN014_HEPG2_24H:I12
Homo sapiens, Harmonizome dataset Carcinogenome Chemical Perturbation Carcinogenicity Signatures

mitoxantrone 5.0 um perturbation at 24 h in HEPG2 (Carcinogenome)

Set type: small molecule perturbation
Association: gene-small molecule perturbation associations by differential expression of gene following small molecule perturbation
Measurement: gene expression by L1000 assay

Increased expression (1000):
PTPN6, BPHL, SLC27A3, SHB, IFNAR1, TENT4A, CXCR4, H2BC21, PTK2B, HEBP1, FUT1, CDPF1, TSEN2, H2BC12, FOS, ATP11B, GHR, DECR1, UBQLN2, STK10, PPP1R13B, ARID5B, SH3BP5, DPH2, TREM1,
CPSF4, UBE2L6, IL1B, BZW2, MUC1, PRKX, FAM234B, CIAO3, MSRA, SMIM40, LRPAP1, GPC1, TERT, PRKAG2, TRAPPC6A, PRCP, ITFG1, MAMLD1, DNMT3A, TFAP2A, PTGS2, ARL4C, FAIM, PLA2G4A, ABCC5,
CAPN1, SYNE2, IKBKE, PMAIP1, SBDS, RTL8A, BTK, ZFP36, RAB21, DYNLT3, CHAC1, MCOLN1, UPB1, FAM246A, SOX2, MLLT11, LYN, RAC2, BUB1B, TSC22D3, NMU, EDN1, GFOD1, SOCS2, CYP26A1,
FZD1, CEBPD, IGFBP3, ACKR3, GAA, BAMBI, IFT22, GRHL2, ITGAE, NPDC1, GADD45B, DFFA, S100A4, TSPAN12, CTSD, TCEA2, PLP2, DYRK3, PRR15L, CDH22, IL10RB, GADD45A, HSFX2, NFKBIE, CYB561,
PTMS, NUP62, HEMK2, AP3B2, CRIP2, SUSD4, DNASE1L1, FBXL12, RFNG, RTN2, S100A14, ACOT13, PRRG4, KIF26B, PLXNA3, BHMT, IPO13, UNC13A, FGFR2, CRMP1, KIAA1614, H1-2, DHRS7, HTRA1, IQGAP1,
CD83, TRIM46, CORO1A, BACE2, HPCA, DUSP4, DPYS, RAI14, RIPK4, POLM, SV2A, EMC10, ACAD10, SLC18A3, CREG1, CCDC106, NCF1, SCPEP1, NOTCH1, CYP4A11, TRIM13, PACSIN1, HOXB3, ADGRF1, ADRA2B,
TAGLN3, ATP6V1B1, ECH1, MMP2, MOCS1, HAO2, RANBP17, PIK3CA, GPR45, SLC15A3, ETNK2, TMEM120B, MYCN, TNNT1, SIRT5, INSIG1, ZNF467, ST3GAL5, TMEM35B, CAB39L, ADGRG1, FCHO1, ANGPTL3, PDE9A, FLT4,
XPNPEP3, CD9, BCAP31, HUNK, HTR5A, CYP2E1, WRNIP1, L2HGDH, INA, SLC28A1, DCUN1D4, CKMT1A, ZNF362, TBX5, ARHGEF9, CHN1, VPS52, TIMP2, RNF44, SLC2A11, ECHDC3, HADH, SCRN3, SSR4, ELAC1,
SLC22A13, F8, CBR4, SORCS3, VRTN, ISYNA1, RALYL, GPR18, CD200R1, TMEM212, GDI1, INPP4B, TRAP1, LPAR2, LGI2, ARMCX1, H2BC6, CYP2A6, POLH, HTR1E, KLHL1, CBR3, EXD3, IKZF2, CNPY4,
PCDHA9, GTF3A, ARMCX4, DUSP11, MYCL, GBX2, JCAD, ARHGAP28, IMPACT, KRT3, SLC27A6, NR1H2, H2BC5, ARL3, NKX6-1, MYO15A, KCNIP2, SRD5A1, ZFR2, ANGPTL2, CCDC30, LIN28A, PSMB10, GRB7, MMP24OS,
NXPH4, MANBA, KCNA4, PDE5A, PROZ, ONECUT1, GSTZ1, PGAP4, TBX1, ZIC3, LSR, GNL1, GJA8, NUCB2, METTL2A, KCNJ5, NPTX2, COXFA4L2, STIMATE, ST8SIA3, COLEC10, KREMEN2, CETN3, IFT38, APCS,
KCNS3, ANO2, TGFB3, SDK2, RNF2, PHF13, CAV2, HAGH, CLCN1, ADH1A, CRELD2, CCRL2, SLC6A3, EFNB3, NVL, OXCT1, NKAIN1, SOX3, CALCR, ECM1, GUK1, TSPAN3, CCL2, TMEM40, RRS1,
MAGT1, HILPDA, SRD5A2, RNF5, KCNA10, NR3C1, SLC16A2, LPAR3, LOXL1, H2BC9, PEDS1, HLX, PILRA, AIPL1, APOE, SLC17A5, DUSP28, SCN4A, WNT8B, NSDHL, C5AR2, VSX1, KL, PDE1B, SPINT1,
HTR6, CCDC28B, CYSLTR1, CPLX3, NIPSNAP3B, H2BC15, MAPK8IP2, C8A, CTSO, TIMM50, GFUS, PIGF, MASP1, TAS2R10, RNF13, ZNF623, ATF6, MPHOSPH8, NTF3, FGF5, TBXA2R, PCYOX1, ETV7, STEEP1, SPATA7,
SYP, MXI1, SLC6A16, NALF2, PSMB9, TLR3, APOC1, ZKSCAN4, RAB6B, SACK1E, XRCC1, RHBDF2, PLCH2, CRABP1, EHHADH, UCP1, NMRK1, SYNPO, PRKACG, DUOX1, NUCB1, RNLS, CLDN14, HEG1, FLT1,
ESM1, CASP2, FSCN2, G6PC2, BIRC7, TAS2R4, PLPBP, RGS1, SLC16A8, RNF122, SLC6A8, IFT54, PGK1, CBLN1, APOBR, MYOZ3, WDR91, H2BC3, PCK1, MGST3, GABRD, HDHD5, ICAM5, ASIC1, GPR85,
ERLIN2, FGF23, NSG2, CYP2W1, LRRK1, INSRR, KIFBP, PLAUR, CHRNG, POLR1B, HSPB1, SLC34A1, SLITRK2, PCDHA2, ODAD2, RPS6KA6, KCNJ14, PCCB, SPAG8, EFR3B, SH3BGRL, THSD4, CYP2C8, JAG2, CHST4,
MTMR1, TAS2R7, IFT88, MSI1, CAPN11, ZNF395, TOMM34, CALM3, OS9, LRAT, LGALS12, TESMIN, B3GALT4, SEPTIN5, MYBL1, TBC1D8B, RGS16, DKK3, POU6F2, ADAM9, SGCB, GPR153, LAIR1, ARHGAP8, TBX4,
FIS1, NTSR1, CETN2, RPA3, PRSS23, ARMCX2, SAMD14, TRHR, LAGE3, SPTBN2, MC5R, STARD8, NPHS1, HSF2BP, CUBN, LDOC1, MKRN3, KIR3DL1, TRIB2, RAB13, GJA4, GABRA4, RHBDL1, FABP6, GJB5,
PTCRA, TASL, CD81, FKBP4, MRAS, IMPG2, DGKA, GPR87, DDX25, RAMP2, CXXC4, H1-5, YIPF6, S1PR2, KCNJ2, AMELY, AP3M2, ADCYAP1, DCC, CRTAP, DCAKD, VEZT, CA7, DBF4B, PCDHA3,
ADAMTSL2, NPR1, CYP2A13, NDST3, EFNA3, DGKB, CTBP2, SECTM1, USP53, SYNDIG1, H2AJ, PTGIR, PRAMEF10, PLAAT2, OR3A3, NHLH2, DPYSL3, CAMKV, RRAGB, PRSS12, SPI1, ARNT2, HOXC4, TUSC3, FAABTP,
CA14, RND1, TBX6, VIM, NHLH1, YPEL5, FGF18, CTNND1, ACKR5, ARHGAP4, HPSE, ERBB4, ARC, PAX3, ECM2, SDC1, TARS2, CD52, CACNG4, MTFR1, RIN1, NDUFB5, SERPING1, P4HA1, KIR2DL5A,
KRT86, BSCL2, ACSM2A, TDRD12, AKR1A1, GRN, HAO1, RGS20, DNM1, CD300A, EYA1, FAM204A, GNAT2, CHRNA2, BRSK2, TM7SF3, TSPAN31, NFATC4, NME5, SULF1, CYP2J2, BLNK, TEX13A, ESPL1, NT5DC2,
VAMP7, KIF17, EPS8L1, GTF2IRD2B, N4BP3, ANGPTL4, BRINP1, BMP5, ULBP1, DSE, PHAF1, SPIDR, CSPG4, GEMIN7, C1GALT1C1, PKMYT1, HAT1, NCKIPSD, WNT16, STC1, GABRG3, ACTR3B, DLK2, TAPBP, ADAM2,
RSU1, TDRD3, GPR6, SLC24A4, NABP2, PECAM1, BFSP1, SEMA3F, RNF170, WDR46, MILR1, TMEM254, PLPPR4, PAX1, KCNJ1, A4GALT, CD5L, ALK, STMN3, PTPRC, SPEG, CEMP1, CIRSR, NIPAL3, AVPR2,
PSMD9, MMP11, PCLO, AFM, FRMD4A, UST, FOXH1, HCN4, RGCC, DCAF16, ZNF500, SOX18, OR7C1, KLHL27, CRYBG2, BDKRB1, MAPK12, SPARC, NFU1, HIGD1B, CCDC181, PHKB, SRI, ZMYM2, TOP6BL,
RIDA, OR2C1, HSPB3, SLC17A4, MOGAT3, EGLN3, SRD5A3, CHPF, GPR32, SEMA3E, CREBL2, FBXO40, CZIB, NOX5, ZBED2, ARMCX5-GPRASP2, ANGPT2, ASCL1, CATSPERH, MN1, ZNF74, SLC6A12, RNF103-CHMP3, MAP1LC3C, PIGB,
CAMSAP2, HOXB5, SHCBP1L, ADAM18, GSTT4, GRM5, SQOR, DENND1A, TESK1, PTH1R, CHRNA10, RBM41, C3AR1, ZC4H2, PCDHGA11, TBC1D22B, H2BC4, ZIC4, FOXL1, RHCE, WDR5B, SUGCT, ADGRD2, RDH16, ANKRD6,
KCNJ8, TMCO1, MBD5, RAB25, UMOD, KLF11, NANOS1, PSPN, PCDHGA8, HES2, RPGRIP1L, CELSR2, KCNF1, GSTA1, SLC9A3, GEMIN8, KCNA1, MEIS2, P4HA2, KCNB2, AP3S1, CARD14, BCL11A, FGFR4, TMEM158,
SH2B2, FCN3, UBE2W, LAMP3, PTPRF, GDAP2, DCAF4, PRRG2, MBTD1, SLC30A4, CMC4, CABP2, HS3ST3A1, APOBEC3G, TMEM176A, RAB31, SREK1IP1, CYP11B2, KIAA0319, KCNMB3, ARPC2, PROP1, XRCC2, CFHR3, PPP1R1A,
GABRQ, RIC3, LTB, ESR2, C8G, DYNC2I1, AJAP1, ABCA7, LRRC49, NANOG, RGS5, ZNF155, KRT32, HSD17B10, HOXC5, RHOQ, THAP10, NFIX, SLC16A4, GRM8, AGER, CYP1A2, HCK, ZIM2, H2AC6,
SPIN2A, FSHR, TEP1, RGS19, SCG3, LOC124900193, SLC4A5, CEP41, ZBED8, CD1D, HTR3B, SPACA1, KDM8, ADAMTS13, RBM8A, SEMA4A, PCDH1, PHACTR1, TAAR5, ACSM5, TCAP, IGFBP5, PLG, CACNA1E, IL36A,
CAV1, L1CAM, AHSP, CDH6, F11R, SEC14L4, IVNS1ABP, MECR, TEX14, LINC02854, SCN8A, GNS, TCIRG1, MPC2, AGL, THNSL1, ATF7, CELSR1, EYA3, NECAP2, GPR27, TRO, COL19A1, IL13RA1, HABP2,
ATP6V1F, CHST8, NAGA, BICDL1, CDKL3, PTCD2, BEX4, LGMN, PDGFB, MAP6D1, NOL3, HRH2, ADRA2C, SNX7, TNP1, PRDM9, KCNAB1, RND3, PAFAH2, GTF2A1, COG7, THEMIS2, GCHFR, PAX2, IQSEC2,
FMO4, TAF13, PTP4A3, ZNF3, KIAA0408, GNAL, TSKS, GPR50, INPP5B, LRIT1, GRIN2B, ANKRD46, SNAI1, ITGB7, MARCHF2, NEU2, PFKM, GABRB2, WNT6, H1-4, FCN2, KMO, FKBPL, GABRA3, NNAT,
MMP24, TRIM11, KIRREL1, CDHR1, SLC22A7, EML2, WNT7B, HOXD9, GM2A, SLC1A7, ADRA1A, TCF15, PVRIG, SALL2, TIAM1, CLBA1, ADAM23, NAT8, SLC22A14, KRT37, GDF2, CNTFR, FLCN, TAS2R9, DALRD3,
FABP2, SYN3, OR1D2, GAD1, HIF3A, XRCC3, DEPP1, LPXN, CHMP5, SIX3, SLC12A3, CTBS, TRPV5, COL1A2, ZKSCAN3, SLC10A1, SCD5, DNAH7, B3GALT2, INSM1, MRPL57, ALG5, OR7C2, FAM153A, CACNA1C,
NAB2, AQP9, ARB2A, MYL10, PRDM14, ERC2, KCNMA1, CYP4B1, PSME2, SLC4A8, PECR, PPARG, NUAK2, PPFIBP1, GRIA4, ADAM30, TRMT2B, IQCK, SEC22A, PTPRS, PRSS16, INKA2, H2AC19, OTUD7B, STAU2,
TMBIM4, DRD1, ABCB11, GUCY2D, CETN1, IRGC, DBT, KIAA1549L, WASHC5, CRABP2, SPRYD7, INHBC, TYROBP, MAT1A, KNTC1, RNF128, PLEKHA1, ALDH3A2, GPLD1, F2RL2, TLX1, TMCC2, POU5F1, EPN3, FEZF2,
HTR1A, TCP10L, ATG10, MAP4K2, DNAAF8, GRTP1, TULP3, SCARB1, MYOD1, C5AR1, MSR1, PCGF1, MATN4, FSHB, CCDC144A, ATG12, MYL7, OPN1MW3, ETV3, SYT13, SRPK3, GNAT1, SLC22A8, KIAA0930, SPATA6L

Decreased expression (747):
TIMM9, MYC, PUF60, TCERG1, ARFIP2, FASTKD5, SLC7A5, CASC3, THAP11, DNM1L, SCAND1, ABL1, CDK7, TXLNA, CEBPA, CASP3, CLTC, NFKBIA, HERPUD1, GDF15, PPP2R3C, MRPL12, SLC35F2, MAP3K4, ATP1B1,
PLK1, PSMG1, KEAP1, SUV39H1, KLHL21, CLPX, CCDC86, FHL2, PLEKHJ1, MELK, CCNA2, TGFBR2, ZDHHC6, ASCC3, LBR, TOP2A, ZNF586, ADO, C2CD5, PPP2R5E, EAPP, DNAJB1, TOMM70, TATDN2, ABCF3,
SUZ12, EED, MRPS2, INTS3, USP1, CDC25B, DNAJB2, JMJD6, RRAGA, PCM1, GRWD1, EDC4, ENOPH1, TLE1, GABPB1, RNMT, UBE3C, HSD17B11, GLOD4, SACM1L, RPS4Y1, ZNF518A, RBM14-RBM4, AAR2, BLVRA,
NOLC1, IST1, MICALL1, KIF13B, TMEM11, AFG3L2, TRAPPC3, EMC8, RPP38, KAT5, POLE2, PIP4K2B, GPATCH8, VAPA, SCAF8, TRIB1, VPS4A, LDHD, DHX29, SKIC2, PCNA, SLC2A6, ZNHIT6, WDR82, CEBPG,
NCK1, DHRS11, KIF14, BLMH, PRPF38B, USP22, CD320, EEIG1, MAPK1IP1L, DCK, AARS1, HMOX1, SLC25A13, WTAP, NAP1L4, PARP2, ERBB2, VGLL4, RPS6KC1, PSRC1, TIMM13, MRM3, MYLK, TRPC4AP, RNF220,
HMGCS1, RNF4, ILK, PUM2, CTCF, FAT1, MAPK6, AXIN1, RFC2, MAP2K4, CDC20, KRT10, TLCD3A, ETFB, GTF2E2, RNPS1, CENPN, RBM39, CHERP, IFRD2, RNASE7, MAEA, FAM168B, SEC16A, PMP2,
BAG2, DHX30, MSL1, IBTK, GNA11, RIOX1, ATMIN, IDH3A, FAM53C, SSUH2, CHKA, CYTH1, AATF, R3HCC1, HAPSTR1, ZNF207, IER3, GEMIN4, LASP1, THAP12, NCOA6, TEFM, DDX3Y, MACF1, PDF,
SRSF3, HMG20B, BDH1, ADAM10, GALE, TIPIN, CEP76, TBP, CHMP7, AKAP17A, NUP85, CAPN7, NECAB3, IMPA2, MRPL18, NSMF, ZNF263, NCBP3, MGA, DPF2, ARPP19, MBIP, NPLOC4, PSMD3, NPR2,
GTPBP6, ANKRD17, GCNT3, MED17, STUB1, UBP1, CMC2, ZBED1, DYNC1H1, SYNGAP1, SLC25A46, EML4, UAP1, CDKN1B, CHEK2, MFAP1, FRAT2, TNFRSF10B, MARCKSL1, CHMP6, RAB15, PPP1R8, MTO1, SLC3A2, ZNF672,
DKK1, LRRC59, ASXL1, NAE1, TOP2B, CAAP1, IGFBP4, TBC1D3G, TUBG1, TTC27, RBM25, TWF2, SMIM10L1, ICAM3, PNRC2, RTCB, TRAM2, ERAL1, WIPF2, PHF10, LRRC47, TXNRD1, MIS18BP1, DHX38, TCP1,
DSG2, SLIRP, SPECC1L, PNN, BCLAF1, SRC, PTBP1, MRPL46, PTS, SEC61A1, KCTD9, ZNF146, PUM1, RRP1B, ZNF443, NPY, AP1G1, PPM1D, TRIM28, DYNC1LI1, NINJ2, MTUS1, LTF, SFPQ, MAT2A,
CCDC6, NRBF2, MEX3C, TRIB3, DUSP14, PLAGL2, DHRS2, SPATA2, KIF2C, MFN2, S100B, H2AX, ACOT2, ARID4A, PDCD2, PRUNE1, PSMD7, GMFB, ASNS, POLA1, TRAPPC4, KLHDC2, ACBD3, UBE2S, TM9SF3,
ARPC5L, PSMC6, APOH, FBXO34, TMEM115, PDS5A, AHSA1, PLP1, MUL1, GOLPH3, THUMPD1, NUP98, MVP, RPS6KA3, RANGRF, YTHDC1, COPB1, SARS2, SEMA3B, SLC17A9, NELFB, SLIT2, SNIP1, ALDH1A1, CDC6,
SLC22A3, TFE3, OTUD3, OXSR1, KMT5B, CNOT7, RYBP, PRKCZ, CDK2AP2, EBNA1BP2, SF1, SPAG4, YTHDF3, LOC128031832, ERH, DUSP6, RCOR1, LARS2, GSTM5, SULT1A2, PSMG2, EMC6, CHMP1A, LANCL2, CH25H,
SENP6, RBM15, FBXO11, FAM193A, DDX10, ATG14, ENDOG, NOL9, CAVIN2, SS18L2, TUBB4B, INTS15, ABCE1, YLPM1, ATF4, HNRNPM, RPS27A, WAPL, RELB, UTP3, CDK5RAP1, CLIC4, ITPA, MRFAP1L1, DDX28,
LAMA2, PLCXD1, SQSTM1, IQGAP2, POLR3E, FCHSD2, RBM7, RAB8A, PRNP, PCDHGA5, HYOU1, JPT1, CBLL1, COL9A3, PPP4R3A, DLAT, DAZAP1, PCDH9, EIF5, RTRAF, RBM12, TUFM, S100P, SNTB2, GRSF1,
AGMAT, TTC28, MYO5C, PSEN1, WDR1, WDR6, GALNT10, MARCHF5, MKRN2, PMPCA, TUBB4A, SEC23IP, TSPYL1, KDM3A, RAB5A, ACAA1, PAQR6, ARFGEF2, SETD1B, FMOD, TMEM185B, RABGEF1, CBFB, BRD4, MPZL1,
SRSF2, CDK6, CKAP5, DBF4, U2SURP, RAB11FIP2, CGGBP1, CWC25, TBC1D4, YTHDF1, STOML2, NFIL3, CENPT, MALT1, MSX1, UPF1, HOMER1, UGDH, LOC124907782, EXOSC9, PPP4R3B, SLC25A38, TPX2, HNRNPU, NOP56,
MVB12B, CLEC16A, POLR2I, RALGAPB, HNRNPDL, SEH1L, MINDY1, PIP5K1B, COA3, ARID4B, NOL8, KDM5A, BTBD3, PPP4R1, ADNP, ANAPC1, IGFBP1, SMCHD1, TGFBR3, HIF1A, AKAP10, SIAH2, ATAD2, EPB41L2, ZNHIT3,
VTA1, SMIM5, DAG1, NUP43, PAAF1, UTP20, CRISPLD2, CHPT1, DYNC1LI2, VPS51, FKBP11, SCCPDH, SERPINH1, ZNF189, LGALS3BP, NEMF, VCPKMT, REXO4, STX18, HSPA1A, TSKU, DLGAP5, STIP1, SPDL1, UTP6,
ZCCHC8, ASF1A, GNAS, HKDC1, EXOC5, SEC23A, HNRNPA2B1, CTNNAL1, NOC3L, CRY1, ARHGAP19, DNAJA3, ASPSCR1, FNBP4, PTX3, TJP2, CENPA, NLRX1, TRAK2, AP5M1, REV3L, UQCR10, GPKOW, WDR33, SLC25A44,
PTBP3, ITPKA, ZC3H11B, SBNO1, IPPK, LARP4, TACC3, IPO7, HOXA5, CNN1, CHUK, KAT2A, PDCD5, PPP2R2A, ELAPOR1, LGR5, GAR1, RPS6KB1, TMEM97, SIRT3, MRPL49, GPD1L, ACTR10, NARS1, NUBP2,
SYNRG, GPSM2, IARS1, TMEM267, SRP54, HAUS3, SNW1, YARS1, RNF38, SYNCRIP, FHOD1, ABHD3, UQCRFS1, RALY, SCRG1, VCP, PRPF39, PSME3, LTN1, DNAJA2, MED22, RBM5, NDUFAF4, IER2, MAP2K2,
SPTAN1, TNFRSF1A, GEMIN2, TTC4, ZBTB11, ZZZ3, VPS26A, CARMIL1, KIAA0232, GTF3C4, GPATCH3, AACS, RHOF, PRG2, MOGAT2, SHOC2, ELOVL6, MRPS17, EIF4E, SF3B5, ETV4, CXCL8, HNRNPR, EIF4H, RBM42,
KIN, CEP192, METTL4, GGNBP2, PYGB, PRCC, TNNC1, IL32, CEP43, GOLT1A, SAFB, CCT3, MEN1, AREL1, USP8, NUP54, DDX23, MRPS35, GMPPA, DDX19A, ZDHHC7, DEPDC1, TMX2, CASD1, RASSF1,
PRPF8, BLTP3B, ANKRD40, UBE2G1, FTH1, SGTA, KDM1A, MAPRE1, CLTA, RAB22A, WDR18, CAVIN1, ADD1, NUDC, NDC80, FEM1B, TERF2IP, PIK3R1, NAA15, IGF2BP2, IGF2R, NSD2, ZBTB24, ABCB8, ENTPD6,
ARGLU1, MAP1LC3B, FHIP2B, RBM28, UCHL5, RPP30, CNIH1, STAM, URGCP, TIMM44, PSMD8, LPGAT1, CYP24A1, EIF3J, CDR2, ZNF134, TNFRSF21, CDC73, ATP7B, SCRIB, GPX4, GCNT1, SMTN, SLC7A1, REXO2,
XPO6, BNIP2, SMG8, PSAT1, CARM1, ARFGAP2, CDKN3, SLC7A11, FGF7, POM121C, UPF2, TMPO, SMYD5, PIGH, HSPA2, SLC43A1, FLNB, HSPE1, MRPS7, FPGS, DYNLRB1, SRSF10, DCP1A, NFS1, SMAP1,
METTL13, SNRPB, GPX2, EIF3B, INTS13, GTF2A2, RSRC2, SNUPN, ZCCHC24, SLC75A1, KDM2A, CDK17, CTDSP1, NRIP1, GAB2, MYDGF, ARF6, KPNA2, UBE4A, GLG1, ECD, RNF126, DTL, ANKRD10, TSPYL4,
RAB23, FAM111A, BMPR1B, ACACA, HSPA5, CDK1, KCTD7, NANS, NEK9, MRPL16, RTF1, FEN1, FBL, FUBP3, TM4SF1, PRMT1, CAB39, MT1H, RAB5IF, MID1IP1, SMG5, GLDC
